Set: CPC009 A375 6H-BRD-K82732294-10.0
Species: Homo sapiens
Database: Enrichr library LINCS L1000 Chem Pert
Set type: genes differentially expressed after treatment with a drug or compound
Resource: https://clue.io/

Up-regulated or higher (78):
ABR, ADRA1A, AGRN, AKAP8L, ALG8, ALPK3, ANK2, APBB2, APOE, ARHGAP19, ARHGAP22, ARHGEF3, ARID1A, ASRGL1, ATP1A1, ATP2A3, ATP6V0E1, ATXN2L, BSPRY, CCND1, CEP104, CFH, CGREF1, CHCHD7, CLN8,
CNMD, COLQ, DENR, DHRS7, DICER1, DOCK9, DTNA, DYNC1LI2, ERG, ERLIN1, FBXO11, GABRP, HAVCR1, HIF1A, HLF, HLTF, HNF4G, HOMER2, HSD17B11, HSP90B1, HSPH1, IGHM, IKZF1, IL17RC, INF2,
ITGA7, ITGB5, KCNJ12, KHSRP, KIRREL1, LAP3, MAP4K5, MAPRE3, MELK, MNAT1, NARS1, NR2F6, NREP, PHGDH, PIP4K2B, PMM2, PNOC, PTK2B, PTPRC, RAD50, RNF167, SMNDC1, SYNGR3, TAF1A, TRPM3,
VWA7, XK, ZNF586

Down-regulated or lower (71):
APOE CCDC40 CDK10 CHIC2 ELK4 NOC2L CCDC33 CDCP1 FZD7 COPE CHD3 DCPS RPAP1 ZNF821 LINC00588 DAXX APPBP2 HLA-DMA ALDOA ECEL1 CCL5 DSP LRRC14 RAD9A PNMA2
ZNF862 EPB41L1 CREB3L1 TOP2A CLEC1B DYRK2 OXCT1 ASGR2 CD3E FGA GAPVD1 DTX2 CDKN1C CDKN2D ATG9A SPEN COG7 COPS8 DIO1 CBFA2T2 ELAVL1 ALDH9A1 PLXNA1 EXTL3 BIRC3
ALCAM AMDHD2 ASPH CHRNG HMOX1 EGFR PLEKHH3 MICALL1 CPNE6 BLMH RPL18 CALM1 ALDH4A1 ARMH3 FDFT1 FTSJ1 ABI2 NR3C2 COPS3 APOOL FXYD6
